Kaempferide
Homo sapiens, Enrichr library Proteomics Drug Atlas 2023

Set type: proteins whose abundance changes after treatment with a compound
Resource: https://www.nature.com/articles/s41587-022-01539-0

Up-regulated or higher (146):
- AMD1 (adenosylmethionine decarboxylase 1)
- AMMECR1L (AMMECR1 like)
- ANKRD13B (ankyrin repeat domain 13B)
- APBA3 (amyloid beta precursor protein binding family A member 3)
- APOBEC3D (apolipoprotein B mRNA editing enzyme catalytic subunit 3D)
- ARHGAP22 (Rho GTPase activating protein 22)
- ARL4A (ARF like GTPase 4A)
- AURKA (aurora kinase A)
- B3GALNT1 (beta-1,3-N-acetylgalactosaminyltransferase 1 (Globoside blood group))
- BCAR3 (BCAR3 adaptor protein, NSP family member)
- BDNF (brain derived neurotrophic factor)
- BORA (BORA aurora kinase A activator)
- BTG3 (BTG anti-proliferation factor 3)
- BUB1 (BUB1 mitotic checkpoint serine/threonine kinase)
- CADPS (calcium dependent secretion activator)
- CCDC138 (coiled-coil domain containing 138)
- CCDC59 (coiled-coil domain containing 59)
- CCDC77 (coiled-coil domain containing 77)
- CCNA1 (cyclin A1)
- CCNA2 (cyclin A2)
- CCNB1 (cyclin B1)
- CDC20 (cell division cycle 20)
- CDC25A (cell division cycle 25A)
- CDC25B (cell division cycle 25B)
- CDC6 (cell division cycle 6)
- CDC7 (cell division cycle 7)
- CEMIP (cell migration inducing hyaluronidase 1)
- CENPP (centromere protein P)
- CLCN2 (chloride voltage-gated channel 2)
- CTSL (cathepsin L)
- CYBRD1 (cytochrome b reductase 1)
- CYP24A1 (cytochrome P450 family 24 subfamily A member 1)
- CYP51A1 (cytochrome P450 family 51 subfamily A member 1)
- DCLRE1A (DNA cross-link repair 1A)
- DGKD (diacylglycerol kinase delta)
- DTL (denticleless E3 ubiquitin protein ligase adapter)
- DUSP4 (dual specificity phosphatase 4)
- EFNB2 (ephrin B2)
- EHF (ETS homologous factor)
- ENTR1 (endosome associated trafficking regulator 1)
- EVA1C (eva-1 homolog C)
- F3 (coagulation factor III, tissue factor)
- FAN1 (FANCD2 and FANCI associated nuclease 1)
- FBXO44 (F-box protein 44)
- FBXO46 (F-box protein 46)
- GATA2 (GATA binding protein 2)
- GPN2 (GPN-loop GTPase 2)
- GPRC5A (G protein-coupled receptor class C group 5 member A)
- HINFP (histone H4 transcription factor)
- HMGXB3 (HMG-box containing 3)
- HOXA9 (homeobox A9)
- HOXB4 (homeobox B4)
- HOXB8 (homeobox B8)
- IER5L (immediate early response 5 like)
- IRX4 (iroquois homeobox 4)
- ITGA1 (integrin subunit alpha 1)
- ITGB4 (integrin subunit beta 4)
- KAT6A (lysine acetyltransferase 6A)
- KAT6B (lysine acetyltransferase 6B)
- KCTD1 (potassium channel tetramerization domain containing 1)
- KCTD20 (potassium channel tetramerization domain containing 20)
- KIAA0825 (KIAA0825)
- KIF18A (kinesin family member 18A)
- KLF5 (KLF transcription factor 5)
- KLHL23 (kelch like family member 23)
- KNSTRN (kinetochore localized astrin (SPAG5) binding protein)
- LETMD1 (LETM1 domain containing 1)
- LRR1 (leucine rich repeat protein 1)
- MARCHF7 (membrane associated ring-CH-type finger 7)
- MDM2 (MDM2 proto-oncogene)
- MGA (MAX dimerization protein MGA)
- MIEF1 (mitochondrial elongation factor 1)
- MRNIP (MRN complex interacting protein)
- NAPEPLD (N-acyl phosphatidylethanolamine phospholipase D)
- NAT9 (N-acetyltransferase 9)
- NAV2 (neuron navigator 2)
- NAV3 (neuron navigator 3)
- NKIRAS1 (NFKB inhibitor interacting Ras like 1)
- NPRL3 (NPR3 like, GATOR1 complex subunit)
- NR4A2 (nuclear receptor subfamily 4 group A member 2)
- NUFIP1 (nuclear FMR1 interacting protein 1)
- NUMBL (NUMB like endocytic adaptor protein)
- PALB2 (partner and localizer of BRCA2)
- PALM3 (paralemmin 3)
- PAQR7 (progestin and adipoQ receptor family member 7)
- PDSS1 (decaprenyl diphosphate synthase subunit 1)
- PHLDA3 (pleckstrin homology like domain family A member 3)
- PLEKHH1 (pleckstrin homology, MyTH4 and FERM domain containing H1)
- PLK1 (polo like kinase 1)
- PMS1 (PMS1 homolog 1, mismatch repair system component)
- POLH (DNA polymerase eta)
- PPRC1 (PPARG related coactivator 1)
- PRICKLE3 (prickle planar cell polarity protein 3)
- PRR5 (proline rich 5)
- PRRX2 (paired related homeobox 2)
- PRX (periaxin)
- PSMG3 (proteasome assembly chaperone 3)
- PSMG4 (proteasome assembly chaperone 4)
- RARA (retinoic acid receptor alpha)
- RBIS (ribosomal biogenesis factor)
- RECQL5 (RecQ like helicase 5)
- RELB (RELB proto-oncogene, NF-kB subunit)
- RFNG (RFNG O-fucosylpeptide 3-beta-N-acetylglucosaminyltransferase)
- RMI2 (RecQ mediated genome instability 2)
- RND3 (Rho family GTPase 3)
- RWDD2B (RWD domain containing 2B)
- SAMD4A (sterile alpha motif domain containing 4A)
- SBNO2 (strawberry notch homolog 2)
- SCNM1 (sodium channel modifier 1)
- SHROOM1 (shroom family member 1)
- SKIL (SKI like proto-oncogene)
- SKP2 (S-phase kinase associated protein 2)
- SLC35C1 (solute carrier family 35 member C1)
- SLF1 (SMC5/6 complex localization factor 1)
- SOCS2 (suppressor of cytokine signaling 2)
- TAGLN (transgelin)
- TBC1D14 (TBC1 domain family member 14)
- TCIRG1 (T cell immune regulator 1, ATPase H+ transporting V0 subunit a3)
- TFDP2 (transcription factor Dp-2)
- TGIF1 (TGFB induced factor homeobox 1)
- TLE1 (TLE family member 1, transcriptional corepressor)
- TMC4 (transmembrane channel like 4)
- TMEM208 (transmembrane protein 208)
- TNS4 (tensin 4)
- TRIB1 (tribbles pseudokinase 1)
- TTC12 (tetratricopeptide repeat domain 12)
- TTLL4 (tubulin tyrosine ligase like 4)
- TULP4 (TUB like protein 4)
- TUT1 (terminal uridylyl transferase 1, U6 snRNA-specific)
- USP37 (ubiquitin specific peptidase 37)
- USPL1 (ubiquitin specific peptidase like 1)
- VWA1 (von Willebrand factor A domain containing 1)
- WDR73 (WD repeat domain 73)
- ZFP36L1 (ZFP36 like 1 zinc finger CCCH-type)
- ZIC2 (Zic family zinc finger 2)
- ZNF142 (zinc finger protein 142)
- ZNF217 (zinc finger protein 217)
- ZNF280B (zinc finger protein 280B)
- ZNF385A (zinc finger protein 385A)
- ZNF444 (zinc finger protein 444)
- ZNF485 (zinc finger protein 485)
- ZNF564 (zinc finger protein 564)
- ZNF597 (zinc finger protein 597)
- ZNF777 (zinc finger protein 777)
- ZNHIT3 (zinc finger HIT-type containing 3)
- ZNHIT6 (zinc finger HIT-type containing 6)

Down-regulated or lower (141):
- ANO8 (anoctamin 8)
- MT2A (metallothionein 2A)
- ARG2 (arginase 2)
- PRDX1 (peroxiredoxin 1)
- PDZD11 (PDZ domain containing 11)
- GPX1 (glutathione peroxidase 1)
- TFAP2C (transcription factor AP-2 gamma)
- IGFBP5 (insulin like growth factor binding protein 5)
- UBXN1 (UBX domain protein 1)
- STMN1 (stathmin 1)
- UBE2F (ubiquitin conjugating enzyme E2 F (putative))
- PNPLA2 (patatin like domain 2, triacylglycerol lipase)
- MXRA7 (matrix remodeling associated 7)
- TYMP (thymidine phosphorylase)
- COL14A1 (collagen type XIV alpha 1 chain)
- CLU (clusterin)
- ZNF12 (zinc finger protein 12)
- APOE (apolipoprotein E)
- SNAP29 (synaptosome associated protein 29)
- H1-0 (H1.0 linker histone)
- BCAM (basal cell adhesion molecule (Lutheran blood group))
- STMN2 (stathmin 2)
- GALNS (galactosamine (N-acetyl)-6-sulfatase)
- JPT2 (Jupiter microtubule associated homolog 2)
- CCS (copper chaperone for superoxide dismutase)
- PIP (prolactin induced protein)
- LAMC2 (laminin subunit gamma 2)
- SELENOF (selenoprotein F)
- PDLIM1 (PDZ and LIM domain 1)
- FURIN (furin, paired basic amino acid cleaving enzyme)
- JPT1 (Jupiter microtubule associated homolog 1)
- NDEL1 (nudE neurodevelopment protein 1 like 1)
- SARDH (sarcosine dehydrogenase)
- PXN (paxillin)
- CKM (creatine kinase, M-type)
- RNF126 (ring finger protein 126)
- CBR1 (carbonyl reductase 1)
- KHK (ketohexokinase)
- PSMC1 (proteasome 26S subunit, ATPase 1)
- PNPO (pyridoxamine 5'-phosphate oxidase)
- HRH1 (histamine receptor H1)
- RCN1 (reticulocalbin 1)
- COL6A6 (collagen type VI alpha 6 chain)
- BLOC1S5 (biogenesis of lysosomal organelles complex 1 subunit 5)
- CR2 (complement C3d receptor 2)
- CLIC3 (CLIC family member 3)
- TMSB10 (thymosin beta 10)
- NEU1 (neuraminidase 1)
- CCDC9B (coiled-coil domain containing 9B)
- MCRIP1 (MAPK regulated corepressor interacting protein 1)
- UBE2I (ubiquitin conjugating enzyme E2 I)
- DST (dystonin)
- BCL10 (BCL10 immune signaling adaptor)
- MT1E (metallothionein 1E)
- CPPED1 (calcineurin like phosphoesterase domain containing 1)
- PRDX4 (peroxiredoxin 4)
- POLR3K (RNA polymerase III subunit K)
- MERTK (MER proto-oncogene, tyrosine kinase)
- CES2 (carboxylesterase 2)
- ACIN1 (apoptotic chromatin condensation inducer 1)
- ENY2 (ENY2 transcription and export complex 2 subunit)
- FUBP1 (far upstream element binding protein 1)
- TACC3 (transforming acidic coiled-coil containing protein 3)
- HPCAL1 (hippocalcin like 1)
- CLTB (clathrin light chain B)
- OSTF1 (osteoclast stimulating factor 1)
- CLTA (clathrin light chain A)
- TMOD1 (tropomodulin 1)
- LGALS3 (galectin 3)
- SMPD1 (sphingomyelin phosphodiesterase 1)
- FZD3 (frizzled class receptor 3)
- DBI (diazepam binding inhibitor, acyl-CoA binding protein)
- TGFB1I1 (transforming growth factor beta 1 induced transcript 1)
- AK2 (adenylate kinase 2)
- SUMF2 (sulfatase modifying factor 2)
- TMEM184C (transmembrane protein 184C)
- TSC22D4 (TSC22 domain family member 4)
- UBL4A (ubiquitin like 4A)
- UQCRB (ubiquinol-cytochrome c reductase binding protein)
- KMT5C (lysine methyltransferase 5C)
- DNAH1 (dynein axonemal heavy chain 1)
- TSPYL4 (TSPY like 4)
- ZWINT (ZW10 interacting kinetochore protein)
- PACSIN1 (protein kinase C and casein kinase substrate in neurons 1)
- TOMM5 (translocase of outer mitochondrial membrane 5)
- ADAMTS7 (ADAM metallopeptidase with thrombospondin type 1 motif 7)
- FTL (ferritin light chain)
- CFAP36 (cilia and flagella associated protein 36)
- PSAP (prosaposin)
- PPP1R14B (protein phosphatase 1 regulatory inhibitor subunit 14B)
- MISP3 (MISP family member 3)
- IGBP1 (immunoglobulin binding protein 1)
- NDUFS6 (NADH:ubiquinone oxidoreductase subunit S6)
- S100A4 (S100 calcium binding protein A4)
- FKBPL (FKBP prolyl isomerase like)
- EPS15L1 (epidermal growth factor receptor pathway substrate 15 like 1)
- PLEKHB1 (pleckstrin homology domain containing B1)
- FKBP14 (FKBP prolyl isomerase 14)
- SRSF9 (serine and arginine rich splicing factor 9)
- CTDSPL (CTD small phosphatase like)
- EMC10 (ER membrane protein complex subunit 10)
- MED8 (mediator complex subunit 8)
- SEMA4F (ssemaphorin 4F)
- FCHO1 (FCH and mu domain containing endocytic adaptor 1)
- TMT1A (thiol methyltransferase 1A)
- TMOD3 (tropomodulin 3)
- POLR2M (RNA polymerase II subunit M)
- KLC3 (kinesin light chain 3)
- CORO1A (coronin 1A)
- KCTD17 (potassium channel tetramerization domain containing 17)
- B2M (beta-2-microglobulin)
- DMD (dystrophin)
- CMC2 (C-X9-C motif containing 2)
- PRODH (proline dehydrogenase 1)
- TPST2 (tyrosylprotein sulfotransferase 2)
- COMMD8 (COMM domain containing 8)
- WTAP (WT1 associated protein)
- CRIP2 (cysteine rich protein 2)
- TNNC2 (troponin C2, fast skeletal type)
- BLOC1S2 (biogenesis of lysosomal organelles complex 1 subunit 2)
- GRAMD4 (GRAM domain containing 4)
- MT1X (metallothionein 1X)
- TCP11L1 (t-complex 11 like 1)
- ADIRF (adipogenesis regulatory factor)
- TM7SF2 (transmembrane 7 superfamily member 2)
- WARS2 (tryptophanyl tRNA synthetase 2, mitochondrial)
- SOD1 (superoxide dismutase 1)
- DDAH2 (DDAH family member 2, ADMA-independent)
- CARHSP1 (calcium regulated heat stable protein 1)
- BORCS6 (BLOC-1 related complex subunit 6)
- LGALS1 (galectin 1)
- HAL (histidine ammonia-lyase)
- YPEL5 (yippee like 5)
- TAF10 (TATA-box binding protein associated factor 10)
- PSME1 (proteasome activator subunit 1)
- S100A6 (S100 calcium binding protein A6)
- ZYX (zyxin)
- BORCS5 (BLOC-1 related complex subunit 5)
- TPP1 (tripeptidyl peptidase 1)
- HSPB1 (heat shock protein family B (small) member 1)
- F2R (coagulation factor II thrombin receptor)
